# K562 NINTEDANIB 1ΜM 24H

Organism: Homo sapiens
Source: Enrichr library Sciplex Drug Perturbation Signatures 2025
Set type: genes differentially expressed after treatment with a drug or compound
Resource: https://jaspar.elixir.no/

Up-regulated or higher (494):
DPP9, LGALS8, ZBTB7A, RPLP1, TAFA2, ABHD18, SNX2, ZC3HAV1, ERV3-1, PSMA1, MSH2, MBD5, SSBP3, PROC, NSD1, RHOT1, TULP4, HIC2, CCDC91, FAM193B, DAAM1, ZNF292, CYRIB, MARCHF6, RFX7,
TAOK1, CANT1, ASAP1, TRIM58, SLX4IP, PLCL1, PPCDC, STAM, BRIP1, TCF3, CASK, DRC8, TUSC3, SEC63, ZNF33A, PLD3, RAP1A, YPEL1, CDC42BPA, PDE8A, KAT2B, PRPSAP1, ACTR3C, ZFPM1, DENND4A,
RPL19, SRPK2, ITGB3BP, RFX3, RIOK3, TSPAN5, NUCKS1, DCBLD2, DNM2, RPS2, TBC1D5, TMT1A, MYL4, FLVCR1, HBG1, TMEM117, PRKCQ, SUPT3H, MYH10, BICRAL, MAP3K4, MAPRE3, STAG2, TET1, PDPK1,
PDPR, ZNF33B, RAPGEF2, SLC35E3, GDE1, LYN, SIK3, MSL2, RAB3GAP2, GALNT5, KIF5A, BSDC1, MFSD8, TNRC6B, PHKB, STXBP4, LRBA, CCND3, FRYL, JAK2, AGAP1, SMARCA5, SFXN5, DCAF6, CMC1,
DNAH14, UBR1, CEP128, RPS3, ARB2A, CTSD, MOB1B, AGO4, RNASE12, BRWD3, SMIM44, PARP4, P4HA1, CNNM2, ABHD5, R3HDM2, ARHGAP24, PPP2R5E, SF3B1, SLC44A5, MFSD2B, ZFAND6, KDM3B, CCAR1, CENPK,
ZMYM2, PDS5A, MAML2, ORAI2, GABPB2, FAM13A, MTHFR, TRPS1, SHLD2, SCAF8, ZHX3, PAAF1, ZNF367, ADGRL1, HBG2, BBX, TET3, RIPOR3, TRAK1, PHF12, NFIA, SLC25A21, CEP135, EEF2K, TRIM33,
RREB1, GALNT10, UBAP1, HERC1, PLEKHM2, N4BP2L2, MICU1, DENND4C, BCAS2, CENPE, SLC4A1, EXOC4, TTC3, TCF7L2, SIMC1, PFKFB4, CLYBL, TESC, ZFPM2, EPS15, STIL, THOC2, POTEF, WASF2, ZBTB35,
GALNT6, RPS8, KDM2A, MIMS2, LUC7L, RBM20, NSD2, GPC5, RPS12, TMEM87B, SFTPA2, ABHD3, NFATC2, KIF4A, TUT4, SNW1, FAXDC2, PUM2, ST8SIA6, SYNJ1, CDC27, NEBL, RPRD2, DLG5, ABCC4,
BNIP3L, PALS1, GALNT12, C1GALT1, POLK, ATM, GALK2, FANCL, ROBO2, PEAK1, ANKRD26, SLC11A2, KCNN4, ST3GAL3, ABCC5, FGD6, RTF1, SETD5, SBF2, NUSAP1, ZNF780B, YWHAE, PHF21A, TRANK1, BLVRB,
RNF216, INTS6L, TRAPPC9, TAX1BP1, DNAJC6, SPTA1, RNF215, TFR2, ANKRD27, COX4I1, NFAT5, APLP2, NEB, NCOR1, CDYL, PRDX2, SIPA1L3, TMOD1, MYO1D, ZNF429, DRAM1, SUMF1, NSF, CDC73, FBXO42,
PKIB, SMYD4, NIPAL3, MIGA2, PIGU, TTC17, AMMECR1, PTK2, CLCN6, HBA1, PICALM, ATG10, SPTLC2, SCAI, MRTFB, CPEB3, GYPE, TOP6BL, PTMS, ZBTB20, SPG11, WDR7, FADS2, TMEM164, BRD10,
MGST3, TLE5, NBAS, MED13L, SCLT1, PLCB1, IMMT, RPS6KC1, CLCN3, PTH2R, TFRC, SNX1, ARHGAP12, ZNF708, MRPL13, REXO5, SPECC1, NCOA1, DTL, ZNF652, PSPC1, ANO10, TLN1, GAB3, BABAM2,
RTN3, BAZ2B, RSRC1, TEX9, DYNC2I1, APLF, CYTH1, CHST11, DCAF7, MTA3, DSG2, KANSL1, CD58, IL12RB2, IPO11, GPATCH8, CLIP1, SREBF2, EP300, GULP1, RHAG, PI4KA, SCYL2, UBA2, LDHD,
RABGAP1L, UPF3B, ADGRB3, CR1L, CRLF3, PRELID2, CTCFL, MCU, ADGRE2, CD70, PKN1, EMID1, TMEM131L, ELP4, ZNF490, CCDC66, TMEM165, TANGO2, TTC28, PRKN, CUX1, XRN1, KSR1, SPIDR, GOLM2,
STK24, UBXN7, SSH2, QPRT, NRDC, NCOA6, ELOVL6, MACO1, CNOT6L, VPS41, HECTD4, BLTP1, ATXN7L1, AVL9, ST3GAL2, CAPZB, CAMKMT, SMC6, SLC30A10, PCDH9, KMT2A, ESYT2, RHD, SLC22A4, KIF20B,
CHCHD2, PDE3B, CLASP1, TMEM245, KAT6B, SLC40A1, TENM1, PIGM, ALAD, AKAP9, LMBR1, SLC25A40, LRP5, FBXL20, CPQ, MOV10, RHCE, FAM184A, CNTNAP2, PIEZO1, CLTCL1, SCARB1, SRSF4, SLC7A11, CNST,
ZEB2, NPL, AP2A2, FAM13B, NSD3, RNF115, TMEM63B, PRMT2, EEIG2, MICAL3, RB1, IREB2, HBA2, LARP1, SLC25A37, ARID1A, MEPCE, VPS13D, TXNIP, ASPM, IPO9, ARHGAP11B, DST, PPM1H, LTBP1,
PRKAR2B, ERC2, TMEM135, FANCB, PIK3CA, PDCD7, S100PBP, FXR1, MFGE8, ELF2, CASP8AP2, RCOR3, FBXL17, LIMS1, USP24, SPC25, NAV1, KIAA0232, DNM1, HBZ, BCAS3, DMXL1, ZDHHC14, IGF2BP2, SS18L2,
PRRC1, ERMAP, VPS13C, KIAA1328, MUSK, AGPAT4, DHRS3, STIM1, RC3H1, NEDD4L, PHPT1, WDSUB1, BUB1B, ANK1, ARHGAP5, NETO2, ARID1B, RAD54L, BPTF, AOPEP, TAF12, MACROH2A1, RPS17, FOXP1, RNF138,
MAP4K5, FOXO3, KDM6A, SMURF1, REV1, ATP2C1, NIPBL, HIP1, ITCH, PPP2R3C, ARHGAP15, WWOX, CHPT1, MIPOL1, ANAPC16, FLOT2, BSG, ZNF280D, KEL

Down-regulated or lower (499):
AAGAB, AAK1, ABL1, ABL2, ACACA, ACBD6, ACIN1, ACTN4, ACTR2, ADAM17, ADARB1, ADGRV1, ADIPOR2, AFMID, AHCTF1, AIG1, AKAP11, AKIRIN1, ALDH1A2, AMBRA1, ANK3, ANKRD11, ANKS1A, ANXA2, AP2B1,
ARGLU1, ARHGAP18, ARHGAP21, ARHGAP6, ARL15, ARL8B, ASCC3, ASPH, ATAD3A, ATAD3B, ATG5, ATG7, ATP1A4, ATP2A2, B2M, B4GALT5, BACH2, BAG6, BCL2L1, BCL6, BCOR, BDP1, BFAR, BIRC6, BMP2K,
BRCA1, BUD23, BZW2, CABIN1, CALN1, CALR, CAPN2, CAPRIN1, CAPZA1, CARD11, CATSPERB, CBFA2T2, CBFB, CCDC57, CCDC88A, CCNY, CCT7, CD44, CD55, CD81, CDCP1, CDK13, CDK6, CDK8, CDKAL1,
CDR2, CENPF, CENPP, CEP85L, CFAP161, CFAP97, CFH, CFLAR, CHD4, CHD9, CLIC4, CLNS1A, CMSS1, CNKSR3, CNOT4, COA1, COMMD10, COP1, COPA, COX5B, CPED1, CPSF6, CRKL, CTBP2, CTPS1,
CTSC, DAND5, DCAF1, DCHS2, DDX10, DDX56, DHCR24, DIAPH1, DLG1, DLGAP3, DNAJC1, DNAJC2, DNAJC3, DNAJC5, DNMT3B, DNPEP, DSCAM, ECPAS, EEA1, EEF2, EGFL7, EIF2S3, EIF3A, EIF3H, EIF3I,
EIF4B, EIF4G1, EIF5B, EMC3, ENO1, ENPP3, EPAS1, ERBIN, ERO1A, ERO1B, ESRRB, FAF1, FARS2, FBXL13, FBXW7, FDFT1, FDPS, FERMT3, FGF13, FLNA, FNBP4, FNDC3A, FNDC3B, FOSL1, FYCO1,
GAB2, GABRE, GALNT2, GAPDH, GART, GATA2, GATAD2A, GATD1, GBE1, GDI2, GGA2, GIGYF2, GLUL, GMDS, GNAI3, GOLGA2, GOLGB1, GPBP1, GPHN, GRAP2, GSPT1, H2AC6, HBS1L, HEATR1, HECTD1,
HIBADH, HIPK3, HMBOX1, HNRNPF, HNRNPU, HOMER1, HPCAL1, HS2ST1, HSP90AA1, HSP90AB1, HSP90B1, HSPA5, HSPA8, HSPA9, HSPD1, HUWE1, HYCC2, IARS1, IGF2BP3, IKBIP, IL6ST, IMMP2L, IPO7, IQGAP1, ITGA5,
JAK1, JMJD1C, KARS1, KCMF1, KHDRBS1, KIF13A, KIF1B, KIF21A, KIF2A, KLHDC10, KLHL8, KPNB1, KRT8, KTN1, LAPTM4B, LARP4, LARP4B, LARS1, LDHB, LDLR, LETMD1, LIN9, LONP1, LRP8, LRPAP1,
LRPPRC, LRRC8B, LSG1, LSM8, LYRM7, MACC1, MACF1, MAN1A2, MAP1B, MAP4, MAP4K3, MAP4K4, MAP7D3, MAPK6, MBNL1, MCFD2, MDN1, MED15, MEIS2, MESD, METAP1, MGRN1, MKNK2, MLEC, MOB3B,
MON2, MORF4L1, MRPL4, MSMO1, MTCH2, MTHFD1L, MTOR, MYB, MYO16, NAA15, NACC1, NAP1L1, NASP, NAT10, NCAPD2, NCOA3, NDUFA10, NDUFAF2, NDUFS1, NEMF, NF1, NFATC3, NFE2L2, NFYC, NGLY1,
NLK, NLN, NMU, NOC2L, NPC1, NPEPPS, NR2F6, NR6A1, NUMB, NUP153, NUP155, NUP210, NUP214, NUP58, NUP93, NUP98, OLA1, OPA3, ORC5, OSBPL8, OXSR1, P2RX1, PA2G4, PABPC1, PARP1,
PCED1B, PCMT1, PDCD11, PDE4DIP, PDIA3, PDIA6, PDSS1, PDXDC1, PHACTR2, PHTF1, PHTF2, PIK3C2A, PKM, POLR1A, POLR1B, POLR3G, POM121C, PPIB, PPM1G, PPP2R2A, PRDX5, PRKCA, PRKCB, PRKDC, PRKRIP1,
PRPF38B, PRPF40A, PRRC2A, PRRC2C, PSMC2, PSMD1, PSMD11, PSME3IP1, PSME4, PTCD3, PTGER3, PTGES2, PTK2B, PTMA, PTPN1, PTPN12, PTPN2, PTPN7, PUM1, PUS7, R3HDM1, RAB11FIP1, RAB22A, RAB2A, RAB6A,
RALY, RANBP9, RAP1B, RAPGEF1, RASSF3, RBM33, RCC1L, RDX, RFX2, RHBDD2, RHOBTB3, RHOH, RLF, RMND5B, RNF149, RNF217, RNF24, RNF34, RPAP1, RPL10A, RPL35, RPL7L1, RPLP0, RPS19, RPS6KA5,
RUBCN, RYBP, SACK1A, SAMSN1, SAPCD2, SARS2, SCFD2, SCG3, SCN9A, SDCCAG8, SEC24A, SEC24D, SEC31A, SELENOI, SEMA4B, SENP5, SEPTIN9, SET, SETX, SF3A3, SF3B2, SF3B3, SINHCAF, SLC16A1, SLC20A2,
SLC2A3, SLC30A7, SLC38A1, SLC39A11, SLC6A6, SLMAP, SMAP2, SMYD3, SND1, SNRNP40, SNRPD2, SON, SORCS1, SORT1, SOS1, SPTBN1, SQLE, SRPK1, SRRM2, ST6GAL1, STIP1, STON2, STT3A, STT3B, STXBP5,
SUCLG2, SUZ12, TAC4, TAF3, TAOK3, TASOR2, TBC1D4, TBL1XR1, TCAIM, TCF12, TCF20, TGOLN2, THADA, TIMP1, TMEM116, TMEM209, TMEM41A, TMEM65, TMPO, TNIK, TPM3, TPR, TPST2, TPT1, TRAP1,
TRIM27, TRIM44, TRRAP, TSC22D2, TTC27, TTC7B, TUBGCP2, TXN2, UBA6, UBB, UBE2D2, UBE2H, UBE2I, UBE2N, UBR5, UNC13D, UQCRH, URB1, USP34, USP47, USP48, USP6NL, UTP20, UTRN, VAC14,
VIM, VTA1, WARS1, WDR26, WDR4, WSB1, WT1, WTAP, XPO5, YARS1, YDJC, YEATS2, YES1, ZBTB11, ZC3H15, ZCCHC7, ZDHHC5, ZFR, ZNF106, ZNF175, ZNF280B, ZNF562, ZNF644, ZNF804A
